# Chirt-Seq Ips Shrna Trf1 GSE121759 1

Organism: Mus musculus
Source: Enrichr library RNAseq Automatic GEO Signatures Mouse
Set type: genes differentially expressed between conditions of a GEO RNA-seq study

Up-regulated or higher (250):
Tmem132c, Gm20518, Eif1ad8, Gm3436, Usp17lb, Msantd5f3, Pramel54, Usp17la, Pramel43, Ccdc136, Sp110, Sp110-ps1, Tmc5, AC140365.1, BC080695, Plaat1, Tmem72, Skil, Lpin1, Zscan4c, Siah2, Guca1a, Fstl1, Arrb1, Smad3,
Pramel50, Cirbp, Sh3pxd2a, Usp17lc, Tm6sf1, Obox4-ps13, Zdhhc2, AF067061, Alyreffm13, Adcy6, Gm5117, Papss1, RP24-351P7.8, Dhtkd1, Eif1ad13, Pfkfb3, Obox4-ps17, Snx25, Adgrb2, Trib2, AC133095.2, Trim75, Cpeb1, Usp17ld, Gm21037,
Mplkipl1, Gm4513, Gadd45a, Gm8094, Setd7, Gm9519, Alyreffm17, Obox4-ps16, Mrc2, Marcks, Pramel39-ps, Fbln1, Obox3-ps5, Pramel40, GM11237, Zscan4b, Sox11, Prkcq, Lonrf1, Rhobtb1, Specc1, Lrrk2, Dact3, Rbm44, Pramel53,
Gm7663, Gm12033, Gm4782, Gm7957, AC133095.1, Six1, Spata31f1a, Septin6, Dcdc2c, Eif1ad10, Mogat2, Gm4971, Eif1ad4, Podxl, Megf11, Zfhx3, Obox4-ps30, Scube3, Pramel47, Nfix, Ddit4, Irf5, Mboat2, Gm8281, Stra8,
Rhobtb3, Gm42662, Cdc5lrt8, Obox4-ps18, Gm13043, Zscan4d, Hmgb3, Obox4-ps11, Tcstv5a, Gm5989, Camk2n1, Colgalt2, Zscan4f, Tbc1d4, Atp10a, Cd24a, Tubb6, Larp1b, Pramel49, Pnma6e, Pdk4, Gm4567, Tcstv2b, Alyreffm16, Lrig1,
Plxna4, Pramel31, Obox4-ps27, Pramel36, GM21293, Tmem92, Prps2, Alyreffm15, Gm7919, Cntln, Zfp353-ps, Hk1, AC140325.3, Obox4-ps29, Gm7961, Crmp1, Pgm2, Pramel21, Plod2, Azin2, Ldlrad3, Ankrd44, Pramel41, Gm43225, Gipc1,
Gm3696, Satb1, Fam171b, Obox4-ps12, Tcstv1a, Cdkn1a, Eif1ad15, Zscan4e, Zcchc24, BB287469, 3425401B19Rik, Rgs12, Gm21036, Alyreffm14, Gm5890, Rhox3a2, Gm8038, Gm16478, Tmem229b, Usp17le, Obox4-ps28, Igfbp2, Pramel46, Obox4-ps14, Ppp2r2c,
Obox4-ps37, Peg12, Nnat, Lgi2, Ldlrap1, Tmem164, Zscan4a, Gpc1, Eif1ad7, AF067063, Pdgfrb, 9530068E07Rik, TMEM28, Pramel16, Basp1, Pramel19, Pramel56, Cxcl12, Arhgap44, Pramel44, Tnfrsf22, H2-M10.4, Tmem47, Arhgef17, Gm15280,
Nsmf, Pkd1, Rims3, Cracd, Alyreffm2, Snta1, Rfk, Pramel18, Tcstv2c, Pde3b, Acsf2, Dnd1, Gm6468, Gm4565, Cpne1, BC061212, Tob2, St6gal1, Ttc21b, Pramel24, Elovl2, St8sia6, Tspo2, H2ac25, Map1b,
Gm26965, Eif1ad19, Fgfrl1, 2510009E07Rik, Eif1ad16, Glipr2, Eif1ad6, Crabp1, Gm9343, AC125149.3, BC080696, Idh2, H2ac13, Tcstv1b, Obox2, H1f0, Proser2, Pkp2, Zc3h6, Fam43a, Ogfrl1, Gm6189, Greb1l, H2ax, Pxdn

Down-regulated or lower (250):
AC139131.1, Adam19, Adap1, Adpgk, Agtrap, Anapc10, Anapc7, Ankrd45, Aox3, Ap1m2, Appbp2, Arcn1, Arid5b, Atg2a, Atg4d, Atmin, Atp5l-ps1, Atp6ap2, Atp9a, Aurka, Avl9, B3gnt3, Bcl2l13, Bcl3, Brd3,
Bzw1, Calcoco2, Carnmt1, Ccnb1ip1, Cdkl2, Cdt1, Chchd2l2, Chmp5, Coa3, Cops4, Ctnnal1, Dapp1, Ddi2, Dnaja1, Dnmt3b, Dync1li2, Efhb, Ehmt1, Ei24, Eif1a, Eif2s3x, Eif4g2, Enc1, Eri1, Fam98b,
Fblim1, Fem1c, Fgf10, Fgf17, Flnb, Fmn2, Fndc3a, Foxd3, G3bp2, Gbx2, Git1, Gja1, Gjb3, Gjb5, Gm10110, GM11236, Gm13378, Gm26920, Gm28539, Gm3173, Gm7353, Gm8603, Gm9923, Gnl3l, Gon4l,
Gtf3c4, H2ac14-ps, Heatr3, Helb, Hells, Hesx1, Hmces, Hnrnpd, Hoxc12, Hsd17b11, Hsph1, Id1, Idh1, Ifitm3, Impdh2, Rif1, Isg20l2, Islr2, Itga6, Jak3, Junb, Khdc3, Kit, Klf16, Klf5,
Klhl22, Knop1, Kpna2, Lamc1, Lap3, Laptm5, Lifr, Lin28a, Lypla1, Man1a2, Map9, Mcph1, Mfsd1, Mier1, Mitf, Mpzl2, Mrps34, Mtcl3, Mtf2, Mthfd1, Mxi1, Myd88, Nars1, Ncdn, Ndufaf2,
Nedd8, Nemp1, Nfu1, Niban1, Nid1, Nip7, Noc3l, Myc, Nr0b1, Nr5a2, Nudt4, Nufip2, Nynrin, Obox6, Odc1, Pabpc1, Pabpc4, Pafah1b2, Parp14, Pdha1, Pdp2, Pdpk1, Peg3, Pfdn4, Piga,
Plscr1, Pmel, Pmm1, Polr2m, Pou2f3, Ppm1f, Ppp1cb, Ppp1cc, Ppp3r1, Prdx2, Prkn, Prmt3, Pros1, Ptbp2, Ptbp3, Pten, Ptpn11, Lars1, Rbm47, Rcn1, Rdx, Rfc2, Rigi, Riok1, Rnf2,
Rnf34, RP24-364D22.5, Sae1, Sall4, Samtor, Sar1a, Sec23a, Sec24c, Septin11, Setdb1, Setx, Sf3b4, Sgk1, Spp1, Sh2d4b, Slc13a5, Slc29a3, Slc35a4, Slc35a5, Slc39a14, Slc52a3, Slc7a1, Slc7a3, Smdt1, Sms, Snrnp200,
Snrpg, Sod2, Spry2, Stat3, Syde2, Tdg, Terf1, Terf2ip, Tfcp2l1, Tfeb, Thoc2, Timm8a1, Tmco1, Tmem70, Trappc11, Trim2, Trim28, Trim6, Trmt112, Tsn, Usp1, Vcan, Vdac3, Vps4b, Vrk3,
Washc4, Wbp1l, Wdr1, Wdr43, Wdr45, Wdr55, Wdr7, Wdr81, Wdr82, Xpot, Ybx3, Yes1, Ywhag, Zbtb45, Zc3hav1, Zcwpw1, Zfp36l1, Zfp383, Zfp59, Zfp715, Zfp850, Zmat2, Zmym1, Zzz3

Study: GSE121759
